# LJP006 MCF7 3H-QL-XII-47-0.37

Organism: Homo sapiens
Source: Enrichr library LINCS L1000 Chem Pert
Set type: genes differentially expressed after treatment with a drug or compound
Resource: https://clue.io/

Up-regulated or higher (37):
- TSKU (tsukushi, small leucine rich proteoglycan)
- GDF15 (growth differentiation factor 15)
- TGFBI (transforming growth factor beta induced)
- TRIM2 (tripartite motif containing 2)
- NEDD9 (neural precursor cell expressed, developmentally down-regulated 9)
- SNX10 (sorting nexin 10)
- GRB7 (growth factor receptor bound protein 7)
- MS4A1 (membrane spanning 4-domains A1)
- RPS4Y1 (ribosomal protein S4 Y-linked 1)
- MX1 (MX dynamin like GTPase 1)
- SAT1 (spermidine/spermine N1-acetyltransferase 1)
- PSD3 (pleckstrin and Sec7 domain containing 3)
- LYN (LYN proto-oncogene, Src family tyrosine kinase)
- RARRES1 (retinoic acid receptor responder 1)
- TBX3 (T-box transcription factor 3)
- CYP1B1 (cytochrome P450 family 1 subfamily B member 1)
- AREG (amphiregulin)
- DDIT4 (DNA damage inducible transcript 4)
- HES1 (hes family bHLH transcription factor 1)
- KIF14 (kinesin family member 14)
- MYC (MYC proto-oncogene, bHLH transcription factor)
- IGFBP5 (insulin like growth factor binding protein 5)
- TFPI2 (tissue factor pathway inhibitor 2)
- TPD52L1 (TPD52 like 1)
- PLN (phospholamban)
- EGR1 (early growth response 1)
- RHOB (ras homolog family member B)
- RAP1GAP (RAP1 GTPase activating protein)
- GEM (GTP binding protein overexpressed in skeletal muscle)
- TMT1A (thiol methyltransferase 1A)
- SPOCK1 (SPARC (osteonectin), cwcv and kazal like domains proteoglycan 1)
- ID2 (inhibitor of DNA binding 2)
- AKR1C1 (aldo-keto reductase family 1 member C1)
- IGFBP2 (insulin like growth factor binding protein 2)
- SOX4 (SRY-box transcription factor 4)
- TIPARP (TCDD inducible poly(ADP-ribose) polymerase)
- ALDH1A2 (aldehyde dehydrogenase 1 family member A2)

Down-regulated or lower (25):
IDO1, PBX1, CA12, CEACAM1, CXCL5, FABP5, CXCL13, PLK2, SFN, AGR2, PIP, PEG3, RPL39L, IFITM3, SNAP25, TRIP6, CREB1, MAGEA3, IFITM2, MAGEA6, MAGED1, CHGB, LY6D, PSMB8, SLC38A1
